Gene set: CPC009 VCAP 6H-geldanamycin-10.0
Species: Homo sapiens
Database: Enrichr library LINCS L1000 Chem Pert
Set type: genes differentially expressed after treatment with a drug or compound
Resource: https://clue.io/

Up-regulated or higher (114):
ABCF3 ABHD2 AKAP8L AMZ2 ANAPC5 APOE APOOL ARHGAP28 ARID5A ASF1A ATG4B ATG9A ATP8B2 BSPRY C5 CASKIN2 CCL18 CCL25 CCR3 CD55 CD80 CDHR1 CDKN1C CDV3 CENPC
CLN5 CNGB3 COL11A2 COQ8A COX7A2 COX7B CREB3L1 CREM CRY2 CSHL1 CYLD CYP2W1 DDR2 DICER1 DVL1 EHD3 EIF1AX EML3 ENSA ERLIN1 ETF1 EZH1 FGF8 FNBP1 GAPDH
H3C11 HADHA HFE HSD17B11 HSP90B1 HSPH1 IDH2 IGHM JUN KBTBD11 KCND3 KLHL21 KNOP1 LMF2 LOXL1 MELK NOL3 NQO2 NREP PHGDH PLP1 PLS3 PLSCR2 PLSCR4 PLXDC1
PLXNA1 PLXNB1 PODXL POLG2 POLR3F PPARG PPP1R14B RBM15B RETREG2 RFPL2 RFX1 RGS5 RIMS2 RITA1 RNASEH2A RPL18 RRP8 SERPINB13 SERPINB3 SIKE1 SLC22A1 SLC29A1 SLC30A10 SLC38A6 SLC3A2
SOD2 SPINK2 SPPL2B SRC SSTR3 STIMATE THRA TIMELESS TMEM258 UBE3B ZNF586 ZNF783 ZNHIT2 ZNHIT6

Down-regulated or lower (19):
- DYRK1B (dual specificity tyrosine phosphorylation regulated kinase 1B)
- CHRNA5 (cholinergic receptor nicotinic alpha 5 subunit)
- HLA-DRA (major histocompatibility complex, class II, DR alpha)
- ANKHD1 (ankyrin repeat and KH domain containing 1)
- ALOX5AP (arachidonate 5-lipoxygenase activating protein)
- DPT (dermatopontin)
- FOLH1 (folate hydrolase 1)
- RAD50 (RAD50 double strand break repair protein)
- EED (embryonic ectoderm development)
- SMC4 (structural maintenance of chromosomes 4)
- ARFIP1 (ARF interacting protein 1)
- FAM135A (family with sequence similarity 135 member A)
- BCL7A (BAF chromatin remodeling complex subunit BCL7A)
- AGPAT2 (1-acylglycerol-3-phosphate O-acyltransferase 2)
- ARHGAP19 (Rho GTPase activating protein 19)
- NOSIP (nitric oxide synthase interacting protein)
- ADAMTS7 (ADAM metallopeptidase with thrombospondin type 1 motif 7)
- IL1B (interleukin 1 beta)
- LINC00339 (long independently transcribed non-coding RNA 339)
